Organism: Homo sapiens
Source: Harmonizome dataset CM4AI KOLF21J CRISPRi Gene Perturbation Atlas
Set type: gene perturbation
Association: gene-gene perturbation associations by differential expression of gene A following perturbation of gene B
Measurement: gene expression by RNA-seq

Increased expression (226):
ENTHD1 IGSF22 EMILIN2 IMPG1 C4orf50 AMH B3GNT8 AOC3 CNTFR PLGLB1 MIP HCST PRB3 SPMIP7 BMX HPD GNA15 SLC2A2 RAB27B GPR12 CFP OR52N2 NPIPA6 SERPINB5 TAFA3
LAMB3 CPLANE2 DBH SLC39A4 TRIM73 GRIA2 SOST CD300A DDAH1 TBR1 PAX7 POPDC2 KCNJ9 GJB5 CYP17A1 CYP4A11 IL23R UNC45B GALNT9 KLLN LOXL4 CRYGN PITX3 CRYAA HES2
SPINK13 COPZ2 OCSTAMP IL18R1 NLRP3 PTGER3 OTUD6A OR2A42 MUC1 MAGEA2 TSPO2 VCX3B SAMD15 PABPC1L2A GATA3 GATA1 UGT2B4 RAB36 TBC1D3L CD300LF HAO2 PHF24 CARMIL3 ITPRID1 DUSP13B
ANKRD42-DT EXOC3L1 C6orf118 C1QTNF1 BTK NPPB KLRC2 TMPRSS11A CFHR3 P2RY2 HBA2 FAM153A OR2A25 TMEM229A ACTL10 PCDHA3 TLE6 ZSWIM2 TFEB KLRF1 CAPN14 MSANTD1 ZCCHC12 DAW1 RSPH10B2
DQX1 C18orf63 GRIN1 CNTF TCAP ADAM7 TSPAN19 PLA2G2C SYPL2 ITGA8 NIM1K GFI1B ITGBL1 PCDHGB4 NOX1 CDHR4 GRIN3B TTC16 TEX12 SST MDGA1 SHISA8 MUCL1 EMP1 MAP6
RANBP3L AICDA IRGM ANKRD55 MAB21L1 ALDH3B2 ACSBG2 DCAF12L2 MAGEB17 CLEC18B POTEI RNF224 CYP2C19 NOS3 APOL4 CYP2W1 ZBED6 GOLGA8K PIK3R6 TSKS GALNTL5 SLC28A1 MSLN PSMA8 ITGAL
ZPLD1 LST1 SHOX STMND1 WNT4 DMTN TMIGD3 IL27 PTGDR KRT15 GBA3 SLITRK1 ADCY4 ACKR2 SFRP5 MYORG SHISAL1 TSPYL5 EHMT1 ZNF8 TRIM68 SLC29A2 C1QTNF6 WWC3 ADAT1
ZNF385D RPS11 ISG20 R3HDM1 WAPL COX7A2L ZNF33A TOMM20 RBBP8 TLN2 EIF4E SERPINE3 FREM3 SLC12A3 TRIM58 ARHGAP6 DNAI3 CDIP1 KLHDC8A FDX1 ATP8A1 SLC16A4 ITGA1 MEIS1 DNAJB1
G6PC3 RNASE4 COMMD1 DTX3 GADL1 ALX1 REC114 LTC4S POLG RBBP7 ZFAND3 FGF1 NPIPB2 SFR1 LAMC1 RNF216 AKAP9 INTS14 LZTR1 CORO1B PACS1 IQGAP2 CARS2 SEC23B TMEM237
SNX11

Decreased expression (107):
MUC16, DND1, RAMP3, ADGRA2, PTGER4, PLGLB2, PKLR, DSG3, C11orf87, SHISA7, DNAH8, SYCE3, GLB1L, WAS, LHX1, ATAD3C, CFAP53, ABCA2, FAM110D, GABRD, RASAL1, HFE, GPAT3, ARMCX5-GPRASP2, HSPB6,
SERPINA5, HLA-DOB, GATA2, RSPH14, TACSTD2, TNFRSF1B, FLACC1, NLRC3, PLXNA4, TSPYL2, SIRT1, ABRAXAS2, UROD, TSTD1, PARD6G, ZNF888, PCLAF, MRPL24, PSMF1, ZNF506, LY6G5B, VTA1, SOX6, PFN4, CDNF,
CHD5, ASB2, FBXL6, TDRD5, CDK19, TIMP1, RTN1, ATRIP, CHAF1B, PTPN9, SPPL2B, H2BC7, CAPN1, CDH23, SMARCD2, ASS1, TLL1, SNRPA1, ST6GALNAC6, ZNF714, C1orf115, PRR15, SCTR, MASP1, PGF,
ZNF343, CRTAC1, MEF2C, CCNE1, KLF7, LUC7L, RLN1, ARHGDIG, ASIC1, EIF4E3, MAP4K4, LYN, CNTN5, ABCB6, AGPAT5, SMS, CLPB, SPDYE3, VPS26A, BEND7, RRM2B, INPP5A, CHCHD10, APMAP, BCL9,
ZNF528, ZNF266, EPHB1, MBTPS1, JOSD1, TGFB1, CCDC136

Gene list: DBP
D site of albumin promoter (albumin D-box) binding protein. The protein encoded by this gene is a member of the PAR bZIP transcription factor family and binds to specific sequences in the promoters of several genes, such as albumin, CYP2A4, and CYP2A5. The encoded protein can bind DNA as a homo- or heterodimer and is involved in the regulation of some circadian rhythm genes. [provided by RefSeq, Jul 2014] (NCBI Entrez Gene Database, 1628)
